Acyclovir
Homo sapiens, Enrichr library LINCS L1000 Chem Pert Consensus Sigs

Set type: genes differentially expressed after treatment with a drug or compound
Resource: https://maayanlab.cloud/sigcom-lincs/#/Download

Up-regulated or higher (241):
ABCE1, ACP5, ACSL1, ACSL4, ADCY1, ADGRF5, AEBP1, AGRN, ALOX5, AMIGO2, APOC1, ARNT2, ARPP19, ASAP2, ASPM, ATP6V1B1, AZU1, BCHE, BMI1, BRD8, BUB1, C1GALT1, C4BPA, CACYBP, CCL13,
CCL4, CCNB2, CCNF, CD320, CD79A, CDC20, CDC42EP3, CDH1, CDH11, CENPF, CENPM, CEP350, CHST2, CIAO3, CISD1, CLC, COL16A1, COL1A2, COL6A2, COQ8A, CSRP1, CST6, CTBP2, CTDSPL, CYBA,
CYP1B1, DAD1, DBF4, DCP2, DDAH1, DDX10, DDX3X, DGKD, DIO1, DKC1, DLC1, DMXL2, DNMT1, DSG2, DVL1, EDRF1, EIF3B, ELAC2, EMILIN1, EPCAM, EPHA3, ERLIN1, EYA2, FADS2, FCER2,
FCGR3B, FEN1, FKBP4, GGCT, GPD1L, GPNMB, GREM1, GSTM3, GTSE1, GZMB, GZMH, HACD2, HLA-DQB1, HNRNPM, HSPH1, IGF2BP3, IGFBP2, IMP4, INPP5A, INTS13, IRS1, ISLR, ITGB5, KANK2, KAT2B,
KCNJ15, KCTD12, KIF14, KIF20A, KIF23, KLHL21, KLHL23, KRT19, KRT7, LBR, LDOC1, LGR4, LIMCH1, LRFN4, LRIG1, LY6E, MAGEA1, MAGEA12, MAGEA3, MAGEA6, MBP, MCM3, MCM3AP, MIOS, MLPH,
MMP11, MMP9, MOK, MPRIP, MRPL12, MUC16, MXRA5, MXRA8, MYBL1, NCAPG, NEK2, NELL2, NFATC3, NOC2L, NOTCH3, NT5E, NUDT1, NUP85, NVL, NXN, OGT, OPN3, OSBPL3, P4HA1, PALLD,
PAPSS1, PBK, PCYT2, PDCD4, PDE10A, PDGFRA, PDZRN3, PEG10, PFKL, PHF10, PHTF2, PIK3R3, PKP4, PLA2G4A, PLAAT4, PLAT, PLAU, PMP22, PNN, POLG2, POU2AF1, PPFIBP2, PPP1R7, PRG2, PRPF6,
PSMF1, PTGS2, PTPN3, PUDP, PUM3, PWP2, PYCR1, RACGAP1, RAD21, RGS16, RNF167, RRAGD, SCAND1, SCGB1D2, SCGB2A1, SCYL3, SERPINE2, SFRP1, SGCE, SLC20A1, SLC24A3, SLC39A4, SLTM, SMAD6, SMC4,
SMCHD1, SMYD2, SNAP25, SOCS2, SPP1, ST3GAL5, ST6GALNAC5, STAG2, STEAP3, STUB1, TACSTD2, TAX1BP1, TBC1D4, TFAP2C, TGFBI, TGM2, THSD7A, TIMM17B, TMPRSS3, TOP2A, TPD52, TPP2, TPSAB1, TPSB2, TRIB2,
TRPV2, TSPYL5, TTC3, UAP1, UBE2C, UBE2E3, USP22, VTCN1, WNT5A, WWC3, XCL1, YTHDF1, ZBTB18, ZNF217, ZNF395, ZNF586

Down-regulated or lower (246):
ABCA1, ABCA8, ABCC6, ABHD17B, ABLIM1, ACE2, ACKR3, ACOT9, ADAT1, ADGRE1, ADH1B, ADIPOQ, AKAP12, AKAP7, AKR1C3, ALDH2, AMACR, ANG, AOC1, AOX1, AREG, ARMCX1, ARPC2, ASCL1, ATF3,
ATP10B, ATP1A2, ATP5F1C, BCL6, BEX3, BEX4, BMP7, BPIFA1, BTF3, C1R, CA2, CASP2, CD36, CD59, CDH13, CDKN1A, CEACAM5, CEBPA, CES2, CGA, CGRRF1, CHRDL1, CIDEC, CLCA1, CLEC2B,
COG5, COL2A1, COX5B, COX7C, CPQ, CRABP1, CRYAB, CST3, CTSS, CXCL1, CXCL12, CXCL14, CXCL2, CXCL3, CXCL8, CYTIP, DACH1, DAXX, DCTN2, DHDDS, DHRS7, DHRS9, DIXDC1, DKK3, DLD,
DLK1, DLST, DMD, DNTT, EAF2, EFNA1, EIF1, EIF2S3, F3, FAM131A, FAR2, FBN2, FCGBP, FGFBP1, FHL1, FLI1, FSTL1, GAL, GALNT6, GASK1B, GATA6, GLO1, GM2A, GNAI1, GULP1,
GYPC, HBB, HEBP2, HIGD1A, HLA-A, HLA-B, HMOX1, HSPB1, HSPB8, ID1, IFITM1, IFITM3, IKZF1, IL13RA2, IL18, IL32, IL33, IRF8, ISG20, JUN, KBTBD11, KDM5D, KLF4, KRT1, KRT14,
KRT2, KRT20, KRT5, KRT6A, LEFTY1, LRRC49, LY86, LYVE1, MAP7, ME1, MEOX2, MFAP5, MLF1, MME, MMP1, MMP10, MMP3, MSMB, MSRA, MT1E, MT1HL1, MT1X, MTMR11, MUC2, NDRG2,
NDUFB5, NEBL, NFKBIA, NID1, NKX3-1, NOX1, NQO2, NRCAM, NUSAP1, OPTN, PDZK1, PDZK1IP1, PHYH, PI3, PLA2G2A, PLP1, PLTP, PRKAR2B, PRPF4, PRUNE2, PSMB7, PSMB8, PSMD4, PSME2, PTHLH,
PTX3, PXDN, RAB11FIP1, RAB32, RBM3, RBP4, REG1A, REG3A, RELB, RETREG1, RGS5, RNF125, RPS6KA1, S100A2, S100A7, SAMHD1, SCD5, SELE, SELENOP, SELL, SEMA6A, SERPINB2, SERPINB3, SERPINB5, SERPINB8,
SET, SLC25A3, SLC26A3, SLC2A5, SLC44A4, SLC6A8, SMAGP, SMPDL3A, SOD2, SORBS1, SPARC, SPINK2, SPINK4, SPINK5, SPRR1A, SPRR1B, SPRR3, SRC, SRSF5, STATH, STK38L, STOM, SULT1B1, SYBU, TBCA,
TBX3, TCEAL2, TCEAL9, TCN1, TF, TFF1, TFPI, TLE4, TLR4, TNFSF10, TRIM22, TRMT2B, TSC22D3, TSPAN31, TSPAN6, TUBB2A, TYRP1, WASHC4, ZMAT3, ZNF277, ZYX
